GSE93674_1_v_0_ezh2_mouse
Mus musculus (genes given as human orthologs), Harmonizome dataset RummaGEO Gene Perturbation Signatures

wild type rgc strain c57/bl6 retina age p0 vs ezh2 knockout non rgc strain c57/bl6 retina age p0 (RummaGEO, )

Study: GSE93674
Link: https://rummageo.com/term-search?q=GSE93674
Set type: gene perturbation
Association: gene-gene perturbation associations by differential expression of genes across RNA-seq samples from NCBI GEO
Measurement: gene expression by RNA-seq

Increased expression (136):
- HSF2 (heat shock transcription factor 2)
- CMTM8 (CKLF like MARVEL transmembrane domain containing 8)
- CNTF (ciliary neurotrophic factor)
- PCNP (PEST proteolytic signal containing nuclear protein)
- INTS12 (integrator complex subunit 12)
- CCDC117 (coiled-coil domain containing 117)
- PTBP2 (polypyrimidine tract binding protein 2)
- TRMT10A (tRNA methyltransferase 10A)
- TERF1 (telomeric repeat binding factor 1)
- RGS13 (regulator of G protein signaling 13)
- TRMT9B (tRNA methyltransferase 9B (putative))
- COPS2 (COP9 signalosome subunit 2)
- METTL6 (methyltransferase 6, tRNA N3-cytidine)
- CEP57 (centrosomal protein 57)
- PMEL (premelanosome protein)
- CCAR1 (cell division cycle and apoptosis regulator 1)
- ARID4B (AT-rich interaction domain 4B)
- LPAR4 (lysophosphatidic acid receptor 4)
- SMC4 (structural maintenance of chromosomes 4)
- ZUP1 (zinc finger containing ubiquitin peptidase 1)
- CFAP418 (cilia and flagella associated protein 418)
- IQCB1 (IQ motif containing B1)
- FUNDC1 (FUN14 domain containing 1)
- THUMPD3 (THUMP domain 3 tRNA guanosine methyltransferase)
- TRMT10C (tRNA methyltransferase 10C, mitochondrial RNase P subunit)
- KRCC1 (lysine rich coiled-coil 1)
- MAGT1 (magnesium transporter 1)
- WDR75 (WD repeat domain 75)
- HEY1 (hes related family bHLH transcription factor with YRPW motif 1)
- DNAJC21 (DnaJ heat shock protein family (Hsp40) member C21)
- TRA2A (transformer 2 alpha homolog)
- RND3 (Rho family GTPase 3)
- CENPL (centromere protein L)
- THOC2 (THO complex subunit 2)
- SUMO1 (small ubiquitin like modifier 1)
- INIP (INTS3 and NABP interacting protein)
- NOP58 (NOP58 ribonucleoprotein)
- ZNF410 (zinc finger protein 410)
- NBN (nibrin)
- POU6F1 (POU class 6 homeobox 1)
- DCAF13 (DDB1 and CUL4 associated factor 13)
- NNT (nicotinamide nucleotide transhydrogenase)
- FANCB (FA complementation group B)
- MED7 (mediator complex subunit 7)
- TRMT6 (tRNA methyltransferase 6 non-catalytic subunit)
- TENT5A (terminal nucleotidyltransferase 5A)
- NCAPG (non-SMC condensin I complex subunit G)
- YTHDC1 (YTH N6-methyladenosine RNA binding protein C1)
- HEY2 (hes related family bHLH transcription factor with YRPW motif 2)
- NHLH2 (nescient helix-loop-helix 2)
- SWT1 (SWT1 RNA endoribonuclease homolog)
- MTPAP (mitochondrial poly(A) polymerase)
- BHLHE22 (basic helix-loop-helix family member e22)
- SUV39H2 (SUV39H2 histone lysine methyltransferase)
- FBXO30 (F-box protein 30)
- CWF19L2 (CWF19 like cell cycle control factor 2)
- TFAP2B (transcription factor AP-2 beta)
- HSPH1 (heat shock protein family H (Hsp110) member 1)
- PRPF3 (pre-mRNA processing factor 3)
- FGF9 (fibroblast growth factor 9)
- IPPK (inositol-pentakisphosphate 2-kinase)
- WDHD1 (WD repeat and HMG-box DNA binding protein 1)
- GTPBP4 (GTP binding protein 4)
- PPEF2 (protein phosphatase with EF-hand domain 2)
- THOC1 (THO complex subunit 1)
- TTF1 (transcription termination factor 1)
- ZC3H11A (zinc finger CCCH-type containing 11A)
- FLRT3 (fibronectin leucine rich transmembrane protein 3)
- FBXO32 (F-box protein 32)
- DDX50 (DExD-box helicase 50)
- HSPD1 (heat shock protein family D (Hsp60) member 1)
- GAD1 (glutamate decarboxylase 1)
- HNRNPA3 (heterogeneous nuclear ribonucleoprotein A3)
- TARDBP (TAR DNA binding protein)
- EIF5 (eukaryotic translation initiation factor 5)
- RSBN1L (round spermatid basic protein 1 like)
- DHX15 (DEAH-box helicase 15)
- PLEKHF2 (pleckstrin homology and FYVE domain containing 2)
- RBM48 (RNA binding motif protein 48)
- HNRNPC (heterogeneous nuclear ribonucleoprotein C)
- ZNF281 (zinc finger protein 281)
- EIF2A (eukaryotic translation initiation factor 2A)
- CNTLN (centlein)
- DDI2 (DDI proteasomal shuttling factor 2)
- SRSF3 (serine and arginine rich splicing factor 3)
- CNGB3 (cyclic nucleotide gated channel subunit beta 3)
- BLZF1 (basic leucine zipper nuclear factor 1)
- CEBPG (CCAAT enhancer binding protein gamma)
- INTS13 (integrator complex subunit 13)
- ZIC3 (Zic family zinc finger 3)
- TIPARP (TCDD inducible poly(ADP-ribose) polymerase)
- FAM221A (family with sequence similarity 221 member A)
- TRNT1 (tRNA nucleotidyl transferase 1)
- RAD54B (RAD54 homolog B)
- CRLF3 (cytokine receptor like factor 3)
- TCF7L2 (transcription factor 7 like 2)
- FAM111A (FAM111 trypsin like peptidase A)
- SRSF7 (serine and arginine rich splicing factor 7)
- SRSF10 (serine and arginine rich splicing factor 10)
- SYPL1 (synaptophysin like 1)
- MDM2 (MDM2 proto-oncogene)
- SMNDC1 (survival motor neuron domain containing 1)
- EFCAB7 (EF-hand calcium binding domain 7)
- ATG4A (autophagy related 4A cysteine peptidase)
- RBM39 (RNA binding motif protein 39)
- CCDC77 (coiled-coil domain containing 77)
- NAP1L1 (nucleosome assembly protein 1 like 1)
- TOP1 (DNA topoisomerase I)
- RSRC2 (arginine and serine rich coiled-coil 2)
- HNRNPDL (heterogeneous nuclear ribonucleoprotein D like)
- C5orf34 (chromosome 5 open reading frame 34)
- OSGEPL1 (O-sialoglycoprotein endopeptidase like 1)
- TTR (transthyretin)
- DCT (dopachrome tautomerase)
- TMX1 (thioredoxin related transmembrane protein 1)
- ZDHHC20 (zDHHC palmitoyltransferase 20)
- ANAPC10 (anaphase promoting complex subunit 10)
- DDIT4L (DNA damage inducible transcript 4 like)
- HNRNPA2B1 (heterogeneous nuclear ribonucleoprotein A2/B1)
- DNAJC28 (DnaJ heat shock protein family (Hsp40) member C28)
- TAF15 (TATA-box binding protein associated factor 15)
- SMC6 (structural maintenance of chromosomes 6)
- ALKBH1 (alkB homolog 1, histone H2A dioxygenase)
- CDKN2AIP (CDKN2A interacting protein)
- CHORDC1 (cysteine and histidine rich domain containing 1)
- FXR1 (FMR1 autosomal homolog 1)
- BRIX1 (biogenesis of ribosomes BRX1)
- TMED5 (transmembrane p24 trafficking protein 5)
- CRNKL1 (crooked neck pre-mRNA splicing factor 1)
- USPL1 (ubiquitin specific peptidase like 1)
- NAA16 (N-alpha-acetyltransferase 16, NatA auxiliary subunit)
- BNIP2 (BCL2 interacting protein 2)
- LSM14A (LSM14A mRNA processing body assembly factor)
- TFAM (transcription factor A, mitochondrial)
- TRA2B (transformer 2 beta homolog)
- NUP35 (nucleoporin 35)

Decreased expression (835):
EPHA6, IPO13, SPRYD3, NRN1, BRSK1, RCAN3, GAS6, PPFIA4, AKAP12, PRMT2, FAM20C, GNA11, CCDC177, SEMA4G, TBC1D16, SAMD14, KCNS2, NEGR1, HCN2, EID2B, SNX22, B3GAT2, TRNP1, NELL1, GPC1,
CCER2, SGSM2, AKT1, HSPA12B, ARHGDIG, DOK4, SYTL2, NEURL4, KIF5A, LMTK3, CHRD, ANKRD45, ICA1, RELL2, TUB, SIX3, GALNT14, CPNE8, TLCD3B, FEZ2, PORCN, RBM11, FCHSD1, ATL1, EBF1,
IRF2BPL, FAM131B, WSB2, STX7, CEP170B, REEP1, DCTN1, C2CD4D, BTBD6, C1QTNF4, CAPN1, FGD2, MROH1, GNG2, ATP9A, SYNGR3, ISLR2, CPE, POU4F2, CEND1, PLEKHD1, ACTR3B, MPP3, AACS, TSPAN17,
DOK7, STK32B, SAMD10, FBLL1, LY9, OPCML, JPH4, SCAP, PAK6, C6orf136, GPSM1, BAK1, DLGAP3, PTPRN, NEFL, PLEKHM2, IRX3, TUNAR, STMN2, DPP10, TRIM46, TXNRD3, LCK, SH3BP5, PLD3,
HS3ST5, NARF, C4orf50, ADAP1, RPS6KA1, IQSEC2, MEP1A, HGS, NSMF, APBA1, TTLL1, PNMA8B, MARCHF9, FGF12, VGF, PIK3R2, TMEM271, RAB3IL1, GRIN1, RAPGEF4, STX1A, SREBF2, KIFC3, PHF1, KLC2,
ATG9A, ARHGEF4, RPH3A, PPP2R5B, NPTXR, FBXO31, ST6GALNAC4, EHMT2, CA11, CNIH2, PRR19, RIT2, RGS10, SYT4, MAPK10, CDH16, MAP6, NEFM, RUSC1, MMAB, STK32C, ETNK2, KLHDC8A, SLC39A3, CDKL2,
MFSD12, STRN4, BAIAP3, STK39, MRAS, FAM174B, GBA2, NACC2, BMPER, SEMA6B, INSYN1, APLP1, CHRNB3, KLC1, RNFT2, DACT3, TIPE1, MARCHF2, NPAS4, PRRT3, SPNS2, ABLIM3, OBSL1, GALNT16, ADAM15,
HTR1B, CDK16, B4GALNT1, RNF113A, LORICRIN, KCNT1, HS3ST2, SYT13, CBARP, FABP3, VWA5B2, SHC2, RAB3B, CEBPB, JAKMIP1, TMEM145, FMNL1, SYNGR1, PRKCD, ARHGEF15, EPHB6, KCNQ2, PPP1R21, PCDHA2, LY6H,
SYT5, ORAI2, FXYD7, NKAIN1, DEGS2, ZNF575, EVL, TYRO3, AP2A1, GPR149, AGAP2, B3GALNT1, PNMA2, ZC3H7B, SEZ6L, GPR27, ADD1, YDJC, SFXN3, C11orf42, MGAT4B, ATP6V1G2, LRRC3, SLC8A2, CDK5R1,
CCDC85A, PLCB3, RGS6, NAP1L2, AJM1, CLEC1A, TMEM106A, TMEM150A, RAP1GAP2, SYT3, DAGLB, LXN, LRRC3B, CHADL, BTBD2, RAB15, MVD, KIF17, GIT1, PRR7, SLC17A6, CCDC120, ANXA3, TMEM163, NACAD,
ADRA2A, CBLN1, P2RX3, LGALS7, TMEM151B, SHB, PTGES2, JPH3, B4GALT2, AK1, TMEM150C, RASGRP2, TGM5, SLC67A1, VSNL1, ECEL1, GOLGA7B, LRRC24, ASIC1, ITGAD, LRSAM1, TUBB3, LMBR1, NHLRC4, PLCH2,
TMEM130, PSD2, NTNG1, THY1, CLEC2L, B3GNT9, GJD2, MRGPRE, HCLS1, PPP1R3E, DIPK1B, SVOP, NKAIN2, RESP18, LRRC75B, SEZ6L2, FOXP4, AMER3, RNF228, RBPMS2, PLS3, IL17D, COL26A1, EDIL3, EGR4,
SLC25A22, TMEM132A, NUMBL, SLC27A4, TMEM240, DHCR7, BCL7C, ATG2A, FAM171A2, PCSK1N, SLC18A1, PDZD4, GALNT9, TMEM121B, ITGA3, JUP, PTPN5, UCHL1, TMEM210, SH3KBP1, RIMS3, ABCA7, SCN3B, TTLL11, POU4F1,
TMEM229B, AIF1, HPCA, INPP5D, UCP2, SBK1, S100A10, B3GAT1, FAM43A, DRAXIN, SLC2A3, RTN4RL1, CADM4, TMEM63B, TSPAN4, CPNE4, MGAT3, SRCIN1, CAMK2N2, OPRL1, SEMA4F, LRFN3, GRAMD2A, ZC2HC1A, RFLNA,
TMEM132E, HOXB3, ANK1, CSF1R, PTGS1, UMOD, CYP2S1, KCNJ11, HIP1R, FAAP100, MYL2, SNN, CHST1, SMARCD3, LRRN1, PCP4, GAA, ELAVL4, TMEM74B, LRRN2, TAFA5, RETREG2, RIC8A, TES, TBR1,
CELF5, SERPINI1, MAP3K10, MSANTD1, CC2D1A, TMEM151A, ZFR2, TRAK1, SULT4A1, SDR39U1, CYTH4, CHRNA6, POU4F3, SCN9A, LMTK1, CACNB1, VWA1, RALB, IRX2, GOT1L1, IFNGR2, SYNDIG1L, RHOV, TCERG1L, BMERB1,
EHD1, ANKRD13D, KCNN2, LRRC73, DDA1, LRRTM3, EEF1A2, SHH, INAFM1, GABBR1, C1orf216, MYT1L, MID1IP1, ICA1L, GDPD5, NAP1L5, ANAPC2, TRAPPC14, PLPP2, HCN4, ME1, MYO3B, GRIK5, ATCAY, RET,
EPB41L1, EFNB3, NCKAP1L, CYB561, RGS19, MICALL2, SPMIP4, NLGN2, RBMS1, CHRNB2, MATCAP1, GPR150, YWHAG, PRR18, CCDC184, DLK2, CRHR1, GRID1, SH2D5, TPPP3, UPK3A, PLD4, DPYSL5, DMTN, NYAP1,
DIRAS1, PRKACA, SYNC, GALNTL6, TFAP2D, MAP7D1, BEGAIN, ANO8, CORO2A, ATXN7L3, GGT7, NRG3, SPIRE2, MSTN, CACNG5, EMC9, MCF2L, PPP1R1C, ACOT7, SYT16, CLMP, TRIM3, IRX4, PALD1, RAB6B,
LRP11, KCNAB2, PRR35, PPFIA3, CRLF2, MAPK8IP1, NFE2L3, B3GNT7, SH3BP2, ZBTB47, NHERF2, KLF16, OSBPL10, SLC45A1, SPEG, C12orf75, ITGAX, SNX8, GAL3ST3, GPR153, NMUR1, MMP24, UBE2D1, KIF26A, ATAT1,
RALYL, KRT222, FKBP1B, KIF3C, LIMK1, TMCC2, RAC3, LHFPL3, NSG2, INHA, ADCK1, BCAR1, TRIM16, NKAIN3, CHMP7, SPTBN4, MBLAC2, SCRT1, MEGF8, LRFN2, DRD2, GRM4, SATB2, PIK3CD, TUBB2A,
SMPD3, SNPH, NCS1, EFNA3, OXCT2, MGAT5B, HDAC11, TMEM132C, CSK, PHACTR3, CDH10, CPLX1, BEAN1, MAP3K12, RIMS4, CLSTN3, SNCA, RBFOX3, RGS4, NELL2, CA10, SCAMP5, CHID1, RTN4R, SPI1,
SCX, ADCY1, OLFM2, INA, CARMIL2, FADS3, SLC18A2, SGSM3, ARFGAP3, PPP2R2C, SPPL2B, CD55, IKZF1, PDHA1, L1CAM, IRX5, RTN1, MVB12B, FAM131C, LINGO1, KIAA0930, PLPP7, USP20, CCDC106, GNG4,
NRP2, ISL2, EVI5L, CD276, CYSTM1, REEP5, EEF2K, EBF4, VSTM2L, RPRM, CDK5R2, FRS3, TTC22, DMWD, THRA, ARL8A, LNX1, KCNH4, STAC, SHTN1, RBPMS, CPNE9, PCYOX1L, GABBR2, EHD3,
RTN4, CD151, SHISA5, RNF157, MAPK8IP2, RADIL, CUL9, PAQR7, GRIP2, MAGED2, LASP1, SOX12, RAPGEFL1, PCDHA1, IRX6, PSD, MARK4, ASPHD2, PLPPR2, KCTD13, PLPP6, CHPF, CALB2, CORO7, ZMIZ2,
SLC35E4, PGBD5, SPOCK2, PANX2, TMEM121, ADCYAP1, IDH1, CACNB3, GALNT17, ARMCX2, DBN1, CNTNAP4, PRKAR1B, DNER, HRK, RTN4RL2, VASP, CLSTN1, KCND2, MMP15, TTBK2, ALDH1B1, NAP1L3, C2CD4C, NSG1,
GATM, FZR1, KLHL26, CRMP1, TTC7A, PNPLA6, EID2, SLC22A17, FBXL19, PCDHA7, ENTPD3, PID1, SNCAIP, TRPV2, LST1, TMEM179, CRYBA4, MICALL1, KCTD8, BBC3, FAM219A, IGLON5, FBXL17, MARVELD2, TLNRD1,
NPDC1, LRFN4, CTXN2, SLC6A17, NIPA1, CD200, STMN3, SLC2A6, SLC27A3, B4GALNT4, FBLIM1, CHRM3, LEPROT, TMEM44, RAB3D, EPN1, SLC26A1, GRM1, SEPTIN3, EML2, ELMO1, STRIP1, PYGB, MLLT11, PRRT2,
SYTL3, ACHE, OGFRL1, AP5S1, ATP13A2, WDR13, GAP43, MAPT, KCNH5, SRL, MBOAT7, TBC1D22B, IRX1, ZBTB7C, NPTX1, GPRIN1, SRC, CNTN2, GPR25, B4GALT5, LYRM9, CNTN5, CALN1, PRKCZ, PIP5K1C,
TSPAN5, LRRC4B, EPS8L1, INSYN2B, SCRT2, LYPD6B, PPP6R2, OSBPL5, NDRG4, SLC6A4, ADRA2C, LHFPL1, CORO1A, NRXN2, SEPTIN5, CLVS2, KCTD12, CNTNAP1, DHCR24, SDC3, ID4, MCTP1, CDC42EP5, EBF2, PARP10,
SRRM3, PANX1, PAQR8, ANKRD46, FSD1, MTURN, TVP23A, TESK1, RYR1, IGFBPL1, PPP1R9B, THEM4, DPYSL3, CHD5, PPP2R2B, RNASE4, TTC9B, AKAP7, CASP9, CELF6, PALM, SNAP47, KCP, DBNDD1, UBE2QL1,
LRFN1, CALY, DLG4, CLIP2, MAST3, SLC49A4, SLC4A3, LTK, SPRN, ZWINT, FCHO1, RAB11FIP5, LRFN5, SLC29A4, KIFC2, LRP3, CTIF, SARM1, RUNX1, ALDOB, SEMA6C, ADCYAP1R1, MAST1, CAMKK2, SNURF,
KLHL1, GAS2L1, KCNH2, GFOD2, ZCCHC12, ESYT1, FBXO41, OLFM1, GOT1, CGREF1, TMEFF1, DHRS13, NMNAT2, ADCY5, FBRSL1, ARHGAP23, SMIM10L2A, GNAL, ENHO, KCNG1, WDR6, TMEM117, APBB2, DSCAML1, GIPR,
ANKRD13B, ADD2, SNCG, CACHD1, ZNRF1, SLC24A3, TUBB4A, CSDC2, ABLIM1, SH3YL1
